Growth-promoting genes and oncogenes in HMEC
Homo sapiens, BioGRID ORCS

CRISPR GO genes (growth-promoting genes and oncogenes) have a Mageck adjusted p < 0.3 for depletion.

Cells: HMEC (Mammary Epithelial Cell Line)
Setup: Timecourse, 11 Doublings
Phenotype: cell proliferation
Library: Human Activity-optimized genome-wide library (CRISPRn, knockout, Cas9)
Format: Pool, negative selection
Genes scored: 18162
Analysis: MaGeCK
Hit criterion: Score.1 (p-Value) < 0.3
Study: Sack LM (2018), PMID 29576454

Hits (823):
DARS2, SMU1, RFC3, XRCC2, RPL6, EXOSC2, DDX21, CYCS, NARS1, RPL11, RUVBL1, MCM6, RPS3A, SLC25A1, PTPMT1, ATP6V1C1, RARS2, RPSA, NDUFS5, ATP5PO, HSPA5, TRMT112, TXNL4A, PSMD7, EPRS1,
NDUFAF3, KPNB1, IARS1, DNAJC9, PMVK, POLR2J, LRR1, ZBTB35, ALG2, FDPS, RPL26, DHDDS, WDR43, PCNA, TBCC, TSR2, FARSA, CDC7, SCD, VRK1, TARS1, HSCB, CDC16, YARS2, BUD23,
CLNS1A, PAK2, NAE1, NDUFB6, RPL37, SMC3, RPL36, PPP4C, XRCC4, TSEN34, MARS1, HSD17B7, DNM1L, MASTL, ELP3, RPL35A, ARCN1, POLR3C, HSPA9, ENO1, RPL10, SUPT16H, RFC5, ACAD9, RPS15A,
DBR1, VCP, TUBGCP2, GLRX3, GNL2, PSMB7, CDC73, RPS19, BLM, RPL13, RPL27A, TUBG1, UBE2D3, UQCRFS1, DDB1, RPL5, CENPM, RBBP6, MARS2, DDX49, RPS11, SMC2, MRPL38, EIF1AD, COX17,
GGPS1, CSE1L, UBE2L3, ACO2, RPL8, TMX2, ALDOA, GPI, NDUFA1, DDX56, GTF3C4, GLRX5, NARS2, CCT3, RUVBL2, TAF3, CDK6, CHMP4B, DOLK, HSPE1, ANAPC4, PDHB, CCT8, PRMT1, METAP2,
AURKB, GNAS, DDX18, MYC, DDOST, TIMM10, CHMP5, POLR1A, TTC27, PDCD2, TARS2, ATP5F1D, POLR2D, PARS2, NSMCE1, NDUFC2-KCTD14, CSNK1A1, NDUFB10, PSMD14, SKP1, SNRPF, ELP5, CDK1, ERH, AIRIM,
PSMB3, EEF1A1, UBA52, NDUFS2, DPAGT1, RPL24, DDX39B, UROD, HYPK, MSMO1, PSMD4, NDUFS1, XPO1, TUT1, MRPL49, TOP1, SLC25A26, C19orf53, RAC1, RPLP0, EIF4A3, UTP23, DLD, GRWD1, CDC20,
MRPL21, FARSB, DDX54, SOD1, TOMM40, TSEN54, RPA1, COPS4, UBE2V1, NDUFS3, MTPAP, SEH1L, PSMA1, POLR2B, KARS1, NAA10, ZCWPW2, PSMA3, CACTIN, ALG1, DDX23, COPS3, GNL3, NUTF2, RABGGTB,
RCC1, HMGCS1, HDAC3, SRSF2, PRC1, MRGBP, WDR77, RPS2, OGT, ANAPC10, WDR75, CCT2, WDR12, OSGEP, COX7B, TAF1, TPT1, EIF6, SQLE, TFIP11, HSD17B10, CDK7, NPM1, SMARCE1, CYC1,
NVL, RPS27A, XRCC3, FBXW11, PSMA2, FKBPL, CFAP298, GPN2, USP5, VPS25, CARS1, ATP6V0C, NDUFA2, GINS2, YARS1, DLGAP5, RTN4IP1, CUL4B, GRB2, COPB2, CDK9, RAD50, RPL23A, KRI1, HTR2C,
EIF3E, RPL32, CCDC116, POLR2C, AASDHPPT, TEX10, ATP6AP1, WEE1, RRM2, MRPL57, GAPDH, GTF2B, SLC25A28, PRPF6, SNF8, USP7, TRMT6, TIMELESS, RPL23, FDFT1, RPN1, POLR2L, CIAO1, FXN, SARS1,
CYP51A1, RPL31, QRFPR, LARS1, ACTR10, RTEL1, RACK1, ATP1A2, ARHGEF7, CHORDC1, COG7, NAA50, RPL7A, RPL17, ATP6V0D1, PGK1, ACTB, COPS2, PSMB2, RNF113A, NAT10, MED1, MED16, CLP1, MCM2,
ZNG1E, RPL15, BUB3, MRPL20, DCLRE1B, CUL3, WARS1, MFAP1, EIF3D, CDIPT, PISD, RTCB, RPS3, ARFRP1, DDX20, IARS2, UTP6, ATP5F1B, STAM, SLC35A1, FASN, DYNLRB1, PPIL2, PET100, RNGTT,
NCOA4, ABCB7, SC5D, COQ6, ZNG1C, VARS1, LRPPRC, CX3CR1, NMT1, IPO9, DUSP10, GFM1, TUBE1, RAD51D, SNU13, ZNG1F, RPL13A, HENMT1, ACLY, ATP2A2, SMG5, ACTR8, RNF121, DDX55, PPP1CB,
DHX15, WDR33, PSMC3, EXOSC7, SNUPN, ATP5ME, RPS23, LIAS, EIF3G, UBE2I, POLR3A, AAMP, ISG20L2, DDX52, LSS, WDR46, RPL29, HSPD1, PET117, NADK, CS, GMPPB, TEDC1, EFL1, RPS7,
RPL19, PRIM1, VPS18, SUPT5H, SMARCB1, INTS9, EARS2, TUBD1, PTGES3, PSMB6, ABCF1, DCTN3, NSDHL, RPL35, QRSL1, RPL22, PSMA7, COX6B1, KIF11, EIF3I, EEF2, PAK1IP1, TUFM, RPL7, POLR1H,
COPB1, PLK1, ISCA1, NOP58, RPL4, NOP9, HSPB8, RMP64, PELP1, RBBP4, TRUB2, GOSR2, TXN2, MCM3, UBE2N, SARS2, GEMIN5, NFS1, USPL1, H2BC3, DPH1, NDUFV1, WDR74, RPS20, COPS5,
ALG11, MDM2, SUPT6H, RPL9, AIFM1, RPL18, PPM1G, SKIC8, PFDN6, FRG1, ZNF622, PPP1R12A, TUBGCP5, CSNK2B, VPS28, ATP6V1B2, NDUFB7, SMG6, DHX33, NAA60, COASY, EIF2B3, SETD2, EIF1AX, TECR,
POLG2, USP17L12, SLC35B1, ANAPC5, FDX2, UQCRC1, MRPS27, HARS1, SIX5, RPS25, GPN3, PPTC7, ATPAF2, HSP90B1, MCM5, SMR3A, COPA, GCSH, SLC25A36, FEN1, OPA1, PPP2CA, RIOK2, PHF23, NCBP2,
PRMT5, PPIA, RPS15, PES1, PFN1, SBDS, MTO1, FBXW7, ATR, ERCC2, HMGB1, WDR26, YKT6, ART5, GCN1, ISCA2, SURF6, RPL3, DGKD, GUK1, ANAPC2, GINS3, SCGB1C1, TSFM, MRPL28,
DIMT1, DHX9, ESPL1, COX6A1, DDX24, HSD17B12, KDSR, BUB1B, ATP5F1A, POLE, EFNA5, PGGT1B, MIS18BP1, POLR1B, PSMC5, SNAPC4, RSL24D1, ARMC7, POLR2G, RPP21, RPS5, VARS2, NUBP1, DAD1, RNF20,
AARS2, NDUFAF5, NCAPD2, SNAPC5, DPH3, MRPS25, MRPL3, RPS4X, ZBTB11, TNFRSF14, METTL1, MRPL36, PRELID1, URM1, PSMD6, CD79A, ITGB1, CBX1, TCEAL4, NUP153, COX10, PMPCB, SPCS2, RPL27, SNRPD1,
SETD1A, AFG2B, UBC, ATP5MF, KMT2E, ACAT2, GLE1, MRPL43, UIMC1, SETD1B, ACACA, COXFA4, UBE2M, POLR2K, NCAPG, NDUFC1, TPX2, SELENOI, EIF3J, CBLB, DICER1, CHAF1B, ACTL6A, RPS6, LSG1,
ATP6V1D, MRPL39, ABCA3, MDM4, POLR3B, MED6, DMBT1, CEBPZ, USP39, ARHGEF35, XRN2, COQ2, BIRC5, BRCA1, LANCL2, COX4I1, DNAJC11, DGCR8, POLR3K, ABCE1, MYO1D, SNRPG, ADAM10, SSU72, LAS1L,
SMARCC1, SLC1A3, NUP133, BHMT2, VPS54, ATP6V1F, WDR18, ARL2, LCMT1, PIK3C3, POLA1, PSMB5, BYSL, RPA2, HUS1, MBTPS1, UBE3D, RPL34, BRD2, GMPR2, RRS1, RPL10A, EXOSC9, COA7, POLA2,
MSR1, URB2, LSM11, NAA15, UBL5, POLE2, MBTPS2, BAZ1B, NR4A2, SPTLC1, KLF5, CDRT15P3, NMD3, TIMM22, RPS8, MRPS14, AARS1, EEA1, SUPT4H1, DDX5, UQCRC2, PHETA2, TTF2, MRPL54, SF1,
UNC119, CDC5L, LTV1, GTF2H3, RPL30, HDAC6, SNRPE, YEATS4, DCTN6, EXOSC6, TRIAP1, RNPC3, NUDCD3, NCAPH2, NYAP1, DIS3, TADA2A, SF3A3, USP17L21, LRRCC1, DKC1, CRLS1, TRAIP, DNM2, RFC1,
MECR, XRCC6, TUBGCP3, TXNDC16, XPO5, GTF3C2, THAP11, DROSHA, YBEY, JMJD1C, CPSF1, NAPG, CDC123, EGFR, CDC45, PTAR1, MYLK3, PTEN, ROMO1, CCS, RAD51, IGFN1, SNRPD3, TAMM41, PDSS2,
EFTUD2, NDUFC2, VPS26A, TMED2, DHX38, TTK, DTYMK, MRPL47, TSG101, ACTR6, NDUFA9, UTP3, RPS18, RPL7L1, ATP5PD, RABGAP1L, NME6, CHRM1, MCCC1, AURKA, CDC23, TRAPPC11, SPATA31D1, LONP1, PADI2,
UBA1, RPS13, ARPC3, RPAP1, TTYH1, WARS2, OXSM, SOD2, KAT5, POLR2J2, KIF20A, CUL1, YLPM1, TPI1, EGR2, VMP1, TOR1AIP2, GOLGA6L1, NDUFB9, ADH7, NHLRC2, UTP4, CCNA2, ADGRE3, KAT8,
NLE1, TMPRSS12, SF3B3, YEATS2, BUD31, H2BC5, ATP6V1G1, MED21, SAP18, NKX6-1, ANAPC1, PMF1, TWNK, BDH1, GJA1, MVD, AQR, AKR1C1, KANSL1, GARS1, TAAR5, DCTN5, SUPV3L1, RPL17-C18orf32, ZNG1A,
NDOR1, CHEK1, RUBCN, CENPK, FBXO41, RRM1, POLR2F, USP43, PRELID3B, PYROXD1, ARF1, HYOU1, POLR2J3, SENP6, RPUSD4, PSMG3, MRPS24, ATP6V1H, AZGP1, SEC61G, COQ4, PSMB4, BCAT1, AGBL5, DAP3,
BRAP, RPL37A, TXNRD1, TNNI3, ARF4, MAD2L1, NRF1, MCRS1, EXOSC5, NPSR1, CNIH3, NDUFAF7, CPE, UBA5, FANCD2, POLD2, PPP6C, HMGB3, RAB10, RPA3, GATC, USP35, HSPA14
